# Anethole trithione_PANC-1

Organism: Homo sapiens
Source: Harmonizome dataset Tahoe Therapeutics Tahoe 100M Perturbation Atlas
Set type: drug perturbation
Association: gene-drug perturbation associations by differential expression of gene following drug perturbation
Measurement: gene expression by RNA-seq

Anethole trithione perturbation in PANC-1 cell line (Tahoe Therapeutics)

Increased expression (100):
- VCL (vinculin)
- MYH9 (myosin heavy chain 9)
- PABPC1 (poly(A) binding protein cytoplasmic 1)
- APLP2 (amyloid beta precursor like protein 2)
- HSP90AB1 (heat shock protein 90 alpha family class B member 1)
- GAPDH (glyceraldehyde-3-phosphate dehydrogenase)
- SFTPA2 (surfactant protein A2)
- EGR1 (early growth response 1)
- HNRNPA2B1 (heterogeneous nuclear ribonucleoprotein A2/B1)
- HSP90B1 (heat shock protein 90 beta family member 1)
- MCL1 (MCL1 apoptosis regulator, BCL2 family member)
- RPS12 (ribosomal protein S12)
- SUPT5H (SPT5 homolog, DSIF elongation factor subunit)
- FBL (fibrillarin rRNA 2'-O-methyltransferase)
- PHLDA1 (pleckstrin homology like domain family A member 1)
- MSN (moesin)
- SAMD4B (sterile alpha motif domain containing 4B)
- HSP90AA1 (heat shock protein 90 alpha family class A member 1)
- ZSWIM6 (zinc finger SWIM-type containing 6)
- CENPF (centromere protein F)
- PLEC (plectin)
- EEF2 (eukaryotic translation elongation factor 2)
- HUWE1 (HECT, UBA and WWE domain containing E3 ubiquitin protein ligase 1)
- NUP98 (nucleoporin 98 and 96 precursor)
- RPS3 (ribosomal protein S3)
- RPL11 (ribosomal protein L11)
- KCNMA1 (potassium calcium-activated channel subfamily M alpha 1)
- INTS6 (integrator complex subunit 6)
- ANGPTL4 (angiopoietin like 4)
- RPL3 (ribosomal protein L3)
- BRD2 (bromodomain containing 2)
- TPM3 (tropomyosin 3)
- CAPZB (capping actin protein of muscle Z-line subunit beta)
- MYO1E (myosin IE)
- HSPA8 (heat shock protein family A (Hsp70) member 8)
- PAF1 (PAF1 component of Paf1/RNA polymerase II complex)
- SET (SET nuclear proto-oncogene)
- LOC112694756 (uncharaterized LOC112694756)
- SPRED2 (sprouty related EVH1 domain containing 2)
- HYOU1 (hypoxia up-regulated 1)
- RPL4 (ribosomal protein L4)
- RRM2 (ribonucleotide reductase regulatory subunit M2)
- SLC4A7 (solute carrier family 4 member 7)
- NCOR2 (nuclear receptor corepressor 2)
- PPP3CA (protein phosphatase 3 catalytic subunit alpha)
- HDAC9 (histone deacetylase 9)
- RPLP0 (ribosomal protein lateral stalk subunit P0)
- RPS2 (ribosomal protein S2)
- EXT1 (exostosin glycosyltransferase 1)
- SRRM2 (serine/arginine repetitive matrix 2)
- PPP1R15A (protein phosphatase 1 regulatory subunit 15A)
- EIF3A (eukaryotic translation initiation factor 3 subunit A)
- CSNK1A1 (casein kinase 1 alpha 1)
- AKAP12 (A-kinase anchoring protein 12)
- MCTP1 (multiple C2 and transmembrane domain containing 1)
- DSCAM (DS cell adhesion molecule)
- NAP1L1 (nucleosome assembly protein 1 like 1)
- MT2A (metallothionein 2A)
- JUN (Jun proto-oncogene, AP-1 transcription factor subunit)
- NUMA1 (nuclear mitotic apparatus protein 1)
- HIVEP2 (HIVEP zinc finger 2)
- ACTG1 (actin gamma 1)
- SPTBN1 (spectrin beta, non-erythrocytic 1)
- SMC1A (structural maintenance of chromosomes 1A)
- SOX9 (SRY-box transcription factor 9)
- MORF4L2 (mortality factor 4 like 2)
- EIF4A1 (eukaryotic translation initiation factor 4A1)
- NONO (non-POU domain containing octamer binding)
- VEGFA (vascular endothelial growth factor A)
- RPS15A (ribosomal protein S15a)
- NCEH1 (neutral cholesterol ester hydrolase 1)
- DNAJC5 (DnaJ heat shock protein family (Hsp40) member C5)
- HSPA9 (heat shock protein family A (Hsp70) member 9)
- TFPI (tissue factor pathway inhibitor)
- RPS27A (ribosomal protein S27a)
- FTL (ferritin light chain)
- HNRNPA1 (heterogeneous nuclear ribonucleoprotein A1)
- RPLP2 (ribosomal protein lateral stalk subunit P2)
- RACK1 (receptor for activated C kinase 1)
- TNIP1 (TNFAIP3 interacting protein 1)
- CLTA (clathrin light chain A)
- RPS17 (ribosomal protein S17)
- UBC (ubiquitin C)
- C6orf62 (chromosome 6 open reading frame 62)
- TPX2 (TPX2 microtubule nucleation factor)
- EEF1G (eukaryotic translation elongation factor 1 gamma)
- UBR4 (ubiquitin protein ligase E3 component n-recognin 4)
- TPM2 (tropomyosin 2)
- PDLIM5 (PDZ and LIM domain 5)
- DRAP1 (DR1 associated protein 1)
- SETX (senataxin)
- BMP6 (bone morphogenetic protein 6)
- EIF4G1 (eukaryotic translation initiation factor 4 gamma 1)
- SPAG9 (sperm associated antigen 9)
- NOLC1 (nucleolar and coiled-body phosphoprotein 1)
- CPNE1 (copine 1)
- EPB41L2 (erythrocyte membrane protein band 4.1 like 2)
- YARS1 (tyrosyl-tRNA synthetase 1)
- VMP1 (vacuole membrane protein 1)
- ITGB1 (integrin subunit beta 1)

Decreased expression (100):
- VIM (vimentin)
- AHNAK (AHNAK nucleoprotein)
- SERPINE1 (serpin family E member 1)
- SCD (stearoyl-CoA desaturase)
- ANXA2 (annexin A2)
- AFAP1 (actin filament associated protein 1)
- TMEM123 (transmembrane protein 123)
- SLC35F3 (solute carrier family 35 member F3)
- MEF2A (myocyte enhancer factor 2A)
- ZNF780B (zinc finger protein 780B)
- FBXO17 (F-box protein 17)
- EEPD1 (endonuclease/exonuclease/phosphatase family domain containing 1)
- GPRC5A (G protein-coupled receptor class C group 5 member A)
- SBF2 (SET binding factor 2)
- MYOF (myoferlin)
- CD44 (CD44 molecule (IN blood group))
- TANC2 (tetratricopeptide repeat, ankyrin repeat and coiled-coil containing 2)
- CTSD (cathepsin D)
- BIRC3 (baculoviral IAP repeat containing 3)
- KPNB1 (karyopherin subunit beta 1)
- UACA (uveal autoantigen with coiled-coil domains and ankyrin repeats)
- EGFR (epidermal growth factor receptor)
- CD109 (CD109 molecule)
- TXNRD1 (thioredoxin reductase 1)
- CDCP1 (CUB domain containing protein 1)
- PTK2 (protein tyrosine kinase 2)
- RPL35A (ribosomal protein L35a)
- MED13L (mediator complex subunit 13L)
- ZNF292 (zinc finger protein 292)
- ANKIB1 (ankyrin repeat and IBR domain containing 1)
- ITGA2 (integrin subunit alpha 2)
- UBE2R2 (ubiquitin conjugating enzyme E2 R2)
- ZMYND8 (zinc finger MYND-type containing 8)
- PPARG (peroxisome proliferator activated receptor gamma)
- ERO1A (endoplasmic reticulum oxidoreductase 1 alpha)
- EHBP1 (EH domain binding protein 1)
- S100A6 (S100 calcium binding protein A6)
- CBL (Cbl proto-oncogene)
- PGK1 (phosphoglycerate kinase 1)
- WASF2 (WASP family member 2)
- ACTN4 (actinin alpha 4)
- NPEPPS (aminopeptidase puromycin sensitive)
- DDX17 (DEAD-box helicase 17)
- NT5E (5'-nucleotidase ecto)
- BRWD3 (bromodomain and WD repeat domain containing 3)
- TCF12 (transcription factor 12)
- TRPM7 (transient receptor potential cation channel subfamily M member 7)
- CEP170 (centrosomal protein 170)
- VDAC1 (voltage dependent anion channel 1)
- PHF14 (PHD finger protein 14)
- CRIM1 (cysteine rich transmembrane BMP regulator 1)
- FMNL2 (formin like 2)
- YWHAZ (tyrosine 3-monooxygenase/tryptophan 5-monooxygenase activation protein zeta)
- NT5C2 (5'-nucleotidase, cytosolic II)
- DHX32 (DEAH-box helicase 32 (putative))
- USP3 (ubiquitin specific peptidase 3)
- ARRDC3 (arrestin domain containing 3)
- ASAP1 (ArfGAP with SH3 domain, ankyrin repeat and PH domain 1)
- UGCG (UDP-glucose ceramide glucosyltransferase)
- SEMA3C (semaphorin 3C)
- CDK19 (cyclin dependent kinase 19)
- ODF2L (outer dense fiber of sperm tails 2 like)
- ABLIM1 (actin binding LIM protein 1)
- MAP4 (microtubule associated protein 4)
- CARD18 (caspase recruitment domain family member 18)
- RUNX1 (RUNX family transcription factor 1)
- HSPG2 (heparan sulfate proteoglycan 2)
- SMURF1 (SMAD specific E3 ubiquitin protein ligase 1)
- VGLL4 (vestigial like family member 4)
- XPO1 (exportin 1)
- PTPN14 (protein tyrosine phosphatase non-receptor type 14)
- YEATS2 (YEATS domain containing 2)
- WDR45B (WD repeat domain 45B)
- TLK1 (tousled like kinase 1)
- FOXO3 (forkhead box O3)
- NPAS2 (neuronal PAS domain protein 2)
- MAP3K2 (mitogen-activated protein kinase kinase kinase 2)
- RERE (arginine-glutamic acid dipeptide repeats)
- PARP14 (poly(ADP-ribose) polymerase family member 14)
- SLC25A37 (solute carrier family 25 member 37)
- AVL9 (AVL9 cell migration associated)
- KMT2A (lysine methyltransferase 2A)
- ERRFI1 (ERBB receptor feedback inhibitor 1)
- TNRC6A (trinucleotide repeat containing adaptor 6A)
- KCNQ5 (potassium voltage-gated channel subfamily Q member 5)
- CD55 (CD55 molecule (Cromer blood group))
- ZFR (zinc finger RNA binding protein)
- THOC2 (THO complex subunit 2)
- MBNL2 (muscleblind like splicing regulator 2)
- ADGRG6 (adhesion G protein-coupled receptor G6)
- SKIC3 (SKI3 subunit of superkiller complex)
- CD47 (CD47 molecule)
- DLG1 (discs large MAGUK scaffold protein 1)
- ARHGEF28 (Rho guanine nucleotide exchange factor 28)
- P4HA1 (prolyl 4-hydroxylase subunit alpha 1)
- STXBP5 (syntaxin binding protein 5)
- UBE2K (ubiquitin conjugating enzyme E2 K)
- PACS1 (phosphofurin acidic cluster sorting protein 1)
- RNF38 (ring finger protein 38)
- REEP3 (receptor accessory protein 3)
